Trimethadione-535 mg/kg in Water-Rat-Heart-5d
Rattus norvegicus, Enrichr library DrugMatrix

Set type: genes differentially expressed in rat or human cells and tissues after a compound
Resource: https://ntp.niehs.nih.gov/drugmatrix/

Up-regulated or higher (295):
Acot13, Acsl1, Acvrl1, Adamtsl4, Adora3, Adprhl1, Adra1b, Afg3l2, Akr1c14, Akt2, Aldh16a1, Aldoc, Alpk3, Ankrd9, Araf, Arhgap8, Arl1, Asxl1, Atp5mc2, Atp5mc3, Atp6v1f, Baat, Banf1, Bhlhe41, Bnip1,
Bola3, Bsg, C1h11orf58, C1h19orf81, C1qb, Calm2, Capn15, Cav1, Ccl5, Ccng1, Ccr5, Cd36, Cd63, Cdk1, Chchd3, Chst10, Cidea, Clns1a, Cltc, Clu, Clybl, Copb2, Cope, Cops4, Coq10a,
Cotl1, Cox17, Cox5a, Cox6a2, Cox7b, Csrp1, Ctla2a, Cxcl16, Cxcl9, Cycs, Dapk1, Dek, Dhrs11, Dhrs7c, Dmac1, Dnajc15, Dsp, Dusp11, Dusp2, Echs1, Eci3, Eef1b2, Ehd2, Ehd4, Eif4a1,
Eif4e2, Emc2, Etfb, Faap24, Fgf9, Fh, Fkbp1a, Flna, Fmc1, Foxa3, Fth1, Galnt2, Gbp2, Gfm1, Ghdc, Gldc, Glod5, Gpihbp1, Gpx3, Gsta2, Gstp1, Gtf2b, Gypc, Hmga2, Hopx,
Hrg, Hspb8, Ibsp, Icam2, Idh3g, Il2rg, Inhbe, Irf1, Irf7, Irf9, Isca1, Isg20l1, Jtb, Kcna2, Kcnt1, Kdelr1, Kgd4, Khdc4, Khk, Klf9, Kmt2b, Lage3, Lamp1, Lamtor1, Lgals3bp,
Lhfpl6, LOC100910973, Ltap1, Lyz2, Maf1, Mag, Man1c1, Man2c1, Map2k5, Mat2b, Mavs, Mbd3, Mcee, Mcrip2, Med1, Mfn2, Mgat3, Mgp, Micos10, Mlip, Mmp2, Mrpl15, Mrps23, Mrps24, Mrps5,
Msrb1, Myh9, Mylk3, Nab1, Naxe, Ndufa10l1, Ndufaf8, Ndufb10, Ndufb8, Nedd4, Nfkb1, Nipsnap1, Nlgn2, Nop53, Npc2, Nptxr, Nr0b2, Nr1d2, Obscn, Pabir1, Papss1, Park7, Pcmtd2, Pcsk7, Pde2a,
Pdk1, Pdpk1, Pecr, Penk, Perp, Pfkm, Pip5k1c, Pitpnm1, Pklr, Plac8, Plin3, Plpp3, Pmp22, Polr2c, Popdc2, Ppfibp1, Ppm1f, Ppp1cc, Ppp1r18, Ppp4r3a, Prdx1, Prdx2, Psma1, Psmb10, Psmb3,
Psmb7, Psmb9, Psmd3, Psmd6, Psme1, Psme2, Ptgr1, Ptp4a3, Pum2, Rack1, Raly, Rangrf, Rexo2, RGD1561181, Rgs5, Rhoa, Rnaset2, Rpl10, Rpl10a, Rpl12, Rpl32, Rps15, Rps17, Rps3a, Rras2,
RT1-Da, RT1-DMb, S100a1, S100a4, Samm50, Sars1, Schip1, Scn4a, Sdhb, Sdhd, Selenbp1, Selenop, Septin2, Serping1, Serpini2, Sert1, Shank3, Slain2, Slc25a3, Slk, Slpi, Smad5, Snapin, Snx3, Snx33,
Sptbn1, Srsf5, Swi5, Tacr1, Tap1, Tceal9, Tfg, Tfrc, Tie1, Timm21, Tln1, Tmed2, Tmed4, Tmem14c, Tmem223, Tmem256, Tmem38a, Tmem50a, Tnf, Tnni3k, Tnnt2, Tns1, Tomm22, Trak2, Trappc2l,
Trappc6a, Trim28, Ttc19, Tuba1b, Txndc12, Txndc15, Tyrobp, Ube2l6, Ugp2, Unc119, Urod, Use1, Usp2, Vim, Vps25, Vps29, Vps51, Wipf1, Ybx1, Ybx3

Down-regulated or lower (305):
Rps11, Phlda1, Eif5, Paqr6, Actn2, Ppp2cb, Grpel1, Mrps30, Tppp3, Xirp1, Fam162a, Vdac2, Zfx, Tmod3, Mrps35, Tnfrsf12a, Ctbp1, Atp5f1d, Pacsin2, Arid2, Eef1g, Rraga, Acta2, Smim3, Dusp7,
Arf4, Tspan12, Akt1, Ccdc141, Tmcc2, Hprt1, Pccb, Ccnt2, Hmgn1, Anp32e, Mybpc3, Psma6, Cox8b, Vegfb, Sec11a, Inha, Rpl23, Tardbp, Rpp14, Itga7, Inpp5a, Plec, Smap2, Acadl, Irf2bpl,
Hnrnpk, Fhl2, Thada, Slc35f5, Bpgm, Timm23, Fitm2, Atp1b1, Hspb6, Mrfap1, Secisbp2l, Glul, Lmcd1, Nrep, Cd1d1, Ndufb5, Nme2, Pdlim4, Agrn, Cfl1, Rnf10, Tmem65, Agl, Rcan2, Acss2,
Ppp1r3c, Psmb4, Cert1, Decr1, Immt, Hadh, Coa5, Slc4a1ap, Snw1, Sod1, Ppp1r14c, Bzw2, Laptm4b, Tsen34, Ndufb7, Zfp36l1, Rbpms2, Fundc1, Rbm18, Arl8b, Prph, Col6a1, Hip1r, Vegfa, Plcg1,
Ctnnal1, Htra3, Armcx2, Wdr13, Igfbp5, Cacna2d1, Fos, Rgs2, Arf5, Cavin2, Gnb1, Plbd2, Nexn, LOC690109, Btg2, Luc7l2, Tcp1, Slc25a4, Pdlim3, Klf4, Ywhah, Mrps12, Sorbs2, Mrpl17, Adamts1,
Atp6v1c1, Fbxo9, Rbm8a, Nek9, Ptgr2, Col5a1, Myadm, Shb, Zeb1, Rps8, Rufy1, Coq7, Cpt1b, Alas1, Dynll1, Ehd1, Pmpca, Tnni3, Hk1, Depp1, Dync1li2, Serbp1, Ltbp4, Lum, Casq1,
Enc1, Cul3, Pts, Psma4, Atp5f1a, Hspb3, Ndufb11, Pnrc1, Anapc5, Rrad, Tmem11, Tpm2, Tpt1, Usp28, Gask1b, Trap1, Pde4dip, Cdc50a, Tspan3, Rpl29, Wdr1, Wsb2, Psmd2, Tagln2, Pdk4,
Sgcb, Sod2, Lsm5, Cpd, Mrpl28, Acox1, Ptpn11, Mfge8, Uqcrh, Sub1, Uhrf2, Dlg1, Spop, Mypn, Cox7a2l, Rtl8a, Smpd1, Mrps7, Hand1, Pgk1, Pacsin3, Ndufs2, Rpl6, Zfp36, Aqp7,
Lrrfip2, Ednra, Abra, Tsc22d4, Csrp3, Wipi1, Alas2, Ckm, Bag3, Ubl3, Ucp2, Apoo, Vdac3, Col6a3, Ldb3, Ccn2, Rere, Cdc42, Rtn1, Dync1i2, Lamtor2, Postn, Churc1, Ccni, Aldh6a1,
Kank1, Nfib, Gbe1, Nap1l4, Dlat, Hnrnpm, S100a16, Mdh2, Dram2, Dab2ip, Mpnd, Lypla2, Prkar1a, Ndufa5, Hspa8, Rps20, Macrod1, Fhl1, Uqcrc2, Hrc, Hmbs, Mxd4, Slc38a2, Sdcbp, Btbd1,
Acaa2, Cavin3, Dcn, Myl3, Rd3l, Bckdhb, Rpl39, Sparc, Snrpb, Sh3bgr, Larp4b, Efr3a, Doc2g, Pxmp2, Acta1, Egln1, Selenow, Bmal1, Dst, Fbxo22, Pgam1, Pcbp1, Ubqln1, Qki, LOC685548,
Pln, Txnip, Acadm, Klhl41, Txn1, Rnasek, Clpx, Eif4e, Atf3, Usf2, Eln, Scp2, Arhgef7, Cnot2, Atp5f1c, Rpsa, Itm2c, Cd74, Mpc1, Calm3, Lmod2, Rhot1, Gpc1, Aifm1, Mrpl46,
Acadvl, Cisd1, Sparcl1, Ldhal1, Gja1
